Organism: Homo sapiens
Source: CM4AI KOLF21J CRISPRi Gene Perturbation Atlas, Harmonizome

Up-regulated genes (222):
AADACL3 ABCG5 ACTL10 ADAM8 ADGRE2 ADPGK ALDH3B2 ANXA8 APOL6 AQP6 AQR ARFIP1 ASB15 ASMT ASTL ATP13A5 ATP5F1A BCO1 BMP5 BNIP5 BPGM BTBD19 BTN3A1 C11orf42 C11orf58
C16orf54 C18orf63 C3orf18 C8orf89 CABP7 CATIP CCDC87 CCDC9B CCNY CD1D CD200R1 CDH5 CEACAM20 CFAP107 CFAP97D2 CHRNE CHST6 CIB4 CIMIP7 CLASP1 CLDN2 CLIP4 CLPSL1 COL6A6 CPT1B
CRPPA CTRL CXCL14 DCTN6 DEFB1 DGAT2L6 DHRS1 DLK1 DLX5 DRC7 DRP2 DUXB EBLN1 EDEM1 EDN2 EGR2 EIF3A EMP1 ENDOD1 EPHB3 ERAP2 ERBB3 ERFL FAM50A FBXO4
FBXO47 FUT3 FZD1 GAD1 GAGE2A GEMIN5 GH1 GJB3 GLT8D1 GLYATL1B GMFG GPR4 GPR61 GRAPL GRK2 GSDMC GSG1L2 HAS1 HBA2 HES4 HNF4A HPD HRCT1 HSD11B1 HSD17B11
HYAL4 IGF2 ITGA8 ITGB3BP KCNC2 KCND3 KCNF1 KCNJ9 KIZ KLHDC1 KLRF1 LAMP3 LIPE LOXL4 LRRC72 MAGEC3 MAS1 MAU2 MCCC1 MCHR2 MCM7 MFSD11 MIP MLC1 MSMP
MUC16 MYL2 MYT1L MZB1 NECTIN2 NLN NLRP9 NMUR1 NRROS NTN5 NUDT18 NXF1 NXPH3 OLAH OOSP3 OPRL1 OR10A2 OR10A6 OR2F1 OR3A3 OR52E5 OR56A4 OR5B12 OSBPL10 OTP
P2RY6 PAGE4 PCDHA2 PCDHAC1 PCDHGC4 PGGHG PON3 PRDM8 PROB1 PRR18 PRR20G PRR23A PRR29 PRSS37 PSD2 PSMA8 PTGS1 RBM5 RCAN3 RFLNB RIC1 RNF144A RNF183 SERPINA11 SFTPB
SKOR1 SLC25A41 SLC2A6 SLC5A1 SLCO5A1 SLITRK1 SMIM45 SNIP1 SPINK4 SPOCD1 SPRR2B SREK1 SSC5D STAP2 STAU1 SVOPL TAS1R1 TCEA3 TCP11 TDG TLDC2 TLR2 TLR6 TMA7 TMEM275
TMIE TMSB15A TNFRSF9 TNFSF9 TPBGL TPH1 TSSK3 TTC36 UAP1 UCN VAV1 VWA3B WDFY4 WDR59 WNT16 YY2 ZC3H12D ZNF24 ZNF438 ZNF556 ZNF562 ZNF831

Silenced gene: RPH3A
